MELK knockdown 96h HA1E
Homo sapiens, Enrichr library L1000 Kinase and GPCR Perturbations

Set type: genes differentially expressed after knockdown, knockout, mutation or overexpression of the named gene
Resource: https://clue.io/

Up-regulated or higher (300):
AAGAB, AAMDC, ABCC5, ACAD10, AGFG2, ALDOC, ALPK1, AMN, ANKRD36BP2, AP1B1, AP5S1, AP5Z1, APC, APOL2, ARAP1, ARFGEF2, ASAP3, ATF7, ATF7IP2, ATXN7L1, BAG6, BAIAP2L2, BBS9, BCO1, BEGAIN,
BRAP, BSDC1, C1orf50, C22orf46P, C6orf47, CABIN1, CCDC57, CCL23, CCR6, CEBPG, CENPC, CEP152, CFAP410, CHRNA10, CHRND, CHRNG, CHST5, CIITA, CLUL1, CMKLR2, CNOT9, CNTN5, COL4A3, COLQ, COQ6,
COQ8A, COQ8B, CPEB3, CPSF7, CPT2, CRYBB2, CT55, CUZD1, CXCL2, CYP2W1, DCTN1, DDIT4, DDX27, DEFB126, DGCR6L, DKFZP434C153, DLGAP4, DMC1, DNAH2, DNAJC28, DNAJC4, DOP1A, DPY19L1P1, DYRK1A, EDA,
EDDM3A, EEF1A1, EPM2A, EXOG, FAAP24, FAM162A, FAM204A, FAM224A, FAM53B, FAM76A, FAM90A1, FGD2, FGF22, FN3K, FRS2, FSTL4, FUBP1, GEMIN7, GGA1, GID8, GLP1R, GON4L, GPATCH1, GPN2, GRIK5,
GRTP1, GSTA3, GSTM4, GTF2B, HCG4, HESX1, HHIPL2, HMGN5, HNF4A, HNMT, HTR1A, IBA57, IFT25, IGH, IGHA1, IGLV4-60, IGLV6-57, IKBKE, IKZF1, IL26, IMPG1, IRAK4, KCNA2, KCNJ14, KCNJ9,
KDM4A, KEAP1, KHK, KIAA0319, KIF5C, L3MBTL1, LAMA1, LINC00115, LOC646934, LOC647070, LRCH1, LRP2BP, MACO1, MAPKAPK5-AS1, MAU2, MBTD1, MCF2, MED18, MLL4, MRPS18C, MRTFA, MSH3, MTCH1, MTRF1L, MUSK,
MYH14, NBR2, NEURL1, NFRKB, NLGN3, NOC4L, NOS1, NOX3, NPFFR1, NPHP4, NPHS1, NR0B1, NR2C1, NUMA1, NUP42, NXPH4, OGA, OSBPL7, OSGEP, PAK1, PAOX, PAX1, PCDHB11, PCNA, PCYT1B,
PDCD6, PDK2, PEX16, PFKL, PHF1, PHF20L1, PHLPP1, PIDD1, PITPNM1, PKD2L2, PLA2G6, PLCH2, POFUT2, POGZ, POLR2A, POLR2J4, PRDM13, PRDM2, PRKACG, PRLR, PRO2012, PROZ, PRX, PSKH1, PYHIN1,
RAB40AL, RABEP2, RBM12, RBM26, REPS1, REX1BD, RING1, RNF19B, RNFT1, RORB, RPL13A, RPL27, RPL9, RPLP2, RPS12, RPS13, RPS15A, RPS20, RPS24, RPS27, RPS29, RPS3A, RTF1, RUNX1, SARDH,
SCAND2P, SCGB1D1, SDHD, SEMA3D, SETD4, SGSM3, SHH, SIRT4, SIRT5, SKI, SLC25A30, SLC35E1, SLC45A2, SLC49A3, SLC4A10, SLC52A1, SLC66A3, SMG7, SMIM7, SNRNP200, SP2, SPAG8, SPATA31C2, SPI1, SPICE1,
SPIDR, SPN, SRRT, SRSF11, STAM2, STK25, SUGP1, SUPT5H, SYT12, TAF11, TAS2R14, TBL1Y, TBX10, TCL6, TEX12, TEX41, TGS1, THAP3, THNSL1, THTPA, TIMELESS, TMEM156, TNR, TP63, TPT1,
TRGV5, TTLL5, URB1, VAX2, VCPIP1, VEZT, VPS9D1, VWA7, WDR59, WIF1, XPNPEP3, YIPF3, ZFR2, ZIC4, ZKSCAN5, ZNF133, ZNF154, ZNF16, ZNF3, ZNF446, ZNF518A, ZNF696, ZNF75D, ZNF780B, ZNF821

Down-regulated or lower (300):
LOC1720, SLC19A4P, FGF16, CDY1, PCDHB17P, COX10, SSTR1, SCN10A, COLEC10, PTPN12, TNKS, RPL7, RAB3GAP2, IL5RA, COL19A1, ASIC3, OR2W1, TRMT61A, RPA1, MELK, MAGEC3, FAM66D, ERBB3, CDKN2A, JAK3,
RBBP9, SHANK1, RAB3D, HERC2P3, PCDHGB6, NEUROG2, MOS, CCN2, SMG7-AS1, RBMXL2, DNM1, APTX, ATG10, FGF6, CEP104, TMEM80, GJA5, CAMSAP1, FRMD1, SCN1B, PLA2G3, SLC18A3, CABP5, CYREN, NECTIN1,
ITSN1, COL4A1, LBR, RBMY2FP, RNF14, HTR6, ESRRB, PPARD, BICD1, RECQL5, DBNDD1, RASA3, FAM182B, MINDY2, LRRC75B, SOX14, GABRG3, PDHB, CDKL5, KIAA0509, HCRT, NUP88, SP3P, VCL, CBLB,
IL4, LIPE, YY2, TGFA, GP5, NME8, PIGO, KANK1, H4C7, MLLT1, ZHX3, ZPR1P1, STX2, AKAP6, KIAA0087, EPB41, CYP19A1, GPR176, CDC25C, CRHR2, PFKFB1, RGP1, TIMM9, CADPS, OR3A2,
TRPM3, F2RL2, PSG6, NAG18, CDH4, UBE2H, CLDN11, MBTPS2, AMHR2, NR3C1, CLEC4E, GRIP2, BMP3, RPS10, TSSK1B, NPY2R, WDR74, RFXAP, OCRL, ADAM19, CNNM1, H2BC11, USP27X, SMARCAL1, RS1,
NRF1, ZNF197, ADRB1, AMELY, PADI4, IL1RAPL1, PCDHGA11, SLC1A7, SYT2, JPT2, SCTR, LOC441601, LOC100294145, PPP2CB, DENND6B, NIPAL3, POU4F3, MPL, MARK3, GNPDA1, CHRNB3, TRD, LRRN2, TTC9, CTAGE11P,
SLC2A4, EXTL3, POU3F1, NPAP1, FGF5, GRIK3, MYOZ3, MFN2, EEF2KMT, URB2, GRHPR, POU3F4, PPEF2, FAM120A, IARS2, SNTB2, DKFZP434A062, DIAPH2-AS1, CDH6, FGF23, GJB1, LHCGR, CYTH3, ULBP1, ATXN7,
LOC51145, TMEM40, MTMR8, TEX13A, CAMK4, ZNF480, AMOT, TRPC3, CYP7B1, ADAMTS8, HRH4, GUCA1B, CAMK2B, NCR1, PCBD1, HNRNPA3P1, GAPDH, XCR1, EHMT1, ARHGEF38, MFAP3, SSX5, AP4E1, OR1G1, THOC7,
CYLC2, KIRREL1, WNT7A, ATP2B3, TLL2, ZCCHC4, SERPINA3, RUNX2, HTR3B, LOXL2, KCNJ13, LINC00474, ZNF214, TEF, CLTA, MYO3A, PGRMC1, KRT8P12, CRYBA4, ADGRF1, NRP2, ERF, ADAM10, CEMP1, SEC14L3,
OTUD4, HTR7P1, IL3, GFRA3, CRX, PSPN, HABP4, ANP32CP, TCP10L3, ICMT, TAGLN, PVT1, DNAJA3, LOC100507164, ADRA1D, ARHGEF12, SCN11A, UCP3, POPDC2, P2RX2, USP49, TUBB1, MTHFR, PRDM5, CTDSPL,
PKD1L1-AS1, SLC4A7, IPO8, ADRA1B, EMC1, TMEM209, SPAG7, PRKN, CCDC33, PLK4, GUCY2F, CHRNA4, HCN2, DOCK9, CYLC1, CERS2, TRAV8-3, DNAJC11, HDGF, GSTT4, ZNF41, ITGB3, PSG9, EYA3, ADRA1A,
CLDN9, KLHL20, IFT54, CACNA1F, CLN6, NAALADL1, CCN1, KIF15, ABCG4, CMA1, CASS4, ZNF287, LPAL2, DRD2, TUBA8, CFLAR, TMCO1, MRM1, GLRA1, ZXDB, PIP5K1A, FRMD8, CBL, KISS1, ST8SIA2
